# Cyproterone Acetate-2500 mg/kg in CMC-Rat-Liver-1d

Organism: Rattus norvegicus
Source: Enrichr library DrugMatrix
Set type: genes differentially expressed in rat or human cells and tissues after a compound
Resource: https://ntp.niehs.nih.gov/drugmatrix/

Up-regulated or higher (300):
Abcb6, Abcc2, Abcc3, Abcf2, Acaa1b, Acaa2, Acox2, Acsl4, Actl6a, Acy1, Adi1, Adprs, Afg3l2, Ak2, Ak3, Akr1a1, Akr1c14, Akr1d1, Akr7a3, Alas1, Anp32e, Aox1, Apoc1, ARD1, Arpin,
Atad3a, Atp5mc1, Azgp1, Bag3, Bkgd, Bnip3l, Bola1, Bola3, Btf3, Bud23, C18h18orf32, C1h11orf98, C1qbp, Cacybp, Cavin3, Cbs, Cbx5, Ccdc47, Cdk1, Ces1c, CES5, Cidea, Clpp, Cltc, Cmbl,
Cmc1, Cmpk1, Comtd1, Cops6, Cox7a2l, Cpt1a, Creg1, Csde1, Cyb5a, Cycs, Cyp2c22, Cyp2c6, Cyp3a18, Cyp3a23-3a1, Dctpp1, Ddx1, Ddx27, Dnaja2, Dohh, Dus1l, Ebpl, Eif2s1, Eif2s2, Eif2s3, Eif4a1,
Eif5, Emc10, Ephx1, Esd, Etf1, Exosc4, Exosc5, Exosc7, Fabp2, Fbl, Ftcd, G0s2, Gadd45a, Gars1, Gclc, Gclm, Gda, Gdi2, Gemin6, Gpat4, Gpx2, Grpel1, Gspt1, Gsr, Gsta2,
Gstm1, Gsta3, Gstp1, Gstt3, Gys2, Haao, Hadh, Hikeshi, Hmgcr, Hmgn1, Hmgn3, Hmox1, Hnrnpk, Hprt1, Hspa8, Hspb8, Hspe1, Ifrd2, Insig2, Ipo4, Ipo7, Itpa, Jagn1, Kansl1l, Kifc1, L3mbtl2,
Lactb2, Lamp1, Ldhal1, Lig1, LOC685548, Lrpprc, Lyar, Mal2, Manba, Marchf6, Mcrip2, Micos10, Mif, Minpp1, Mogs, Mrpl16, Mrpl17, Mrpl18, Mrpl28, Mrpl32, Mrpl42, Mrpl53, Mrpl9, Mrps12, Mrps18b,
Mrps23, Mrps25, Mrps30, Mrps33, Mrto4, Nae1, Ncln, Ndufa5, Nit1, Nploc4, Npm1, Nqo1, Nxt1, Osbpl9, Osgin1, Pabir1, Pcbp1, Pef1, Pfdn1, Pgam1, Pgk1, Pgrmc1, Phb2, Pold4, Polg2,
Ppa1, Ppcs, Ppp1cb, Prc1, Prdx1, Prph, Prps1, Psat1, Psma1, Psma4, Psma5, Psma6, Psmb10, Psmb3, Psmb7, Psmc1, Psmc2, Psmc4, Psmc5, Psmd12, Psmd13, Psmd2, Psmd3, Psmd4, Psmd5,
Psmd6, Psme2, Psme4, Psph, Ptcd3, Ptgr1, Ptpn21, Rab11a, Rab5if, Rack1, Rad23b, Ran, Rbbp7, Rbis, Reep6, Rexo2, Rfc3, RGD1561181, RGD1563521, RGD1564906, Rnf7, Rpl10a, Rpl12, Rpl23, Rpl39,
Rps10, Rps11, Rps15, Rps19, Rps3a, Rpsa, Rrm1, Samm50, Sar1b, Sars1, Sccpdh, Sdf2l1, Selenbp1, Sephs2, Serbp1, Serp1, Shmt2, Skic8, Slc22a1, Slc25a3, Slc39a4, Slc3a2, Slc48a1, Snrnp25, Snw1,
Snx3, Sod2, Spc24, Srm, Srsf5, Srxn1, Ssna1, Stard7, Stbd1, Stmn1, Sult2a1, Tbce, Tcp1, Tfam, Timcc, Timm13, Timm21, Timm23, Tmed7, Tmed9, Tmem126a, Tmem14c, Tmem205, Tmem41a, Tmem97,
Tor1a, Tpt1, Tsku, Tst, Ttc1, Ttn, Tuba1b, Tubb4b, Tubb5, Txn1, Uba2, Ubl4a, Ubqln1, Ugdh, UGT1A6, Ugt2b15, Usp14, Usp5, Vdac2, Vdac3, Wdr12, Wdr83os, Xpo1, Ywhah

Down-regulated or lower (300):
Hdip1, Bckdhb, Papss2, Oaf, Mat1a, Stt3b, Adora3, Atp5f1a, Fmo1, RT1-Da, Reln, F10, Nrbp2, Fgb, G6pc1, Dnase1l3, Sert1, Otc, Depp1, Itih3, Cul3, Cfi, Prodh2, Pgap6, Uox,
Ccl6, C3, LOC679725, Sdc2, Mcee, Cyp1a2, LOC100910973, Fetub, Napa, St3gal6, Yrdc, Txnip, Nfe2l2, Ndufa3, Gjb1, Cth, Fndc3a, Cops9, Amacr, Avpr1a, Cyp2c11, Ehhadh, Aadac, Pmvk, Mrfap1,
Lman1, Lcat, C9, Clp1, Plpp3, Rbp1, Nrep, Atp5f1c, Pecr, Dhtkd1, Pnrc1, Ldha, Serpina11, Nme3, Os9, Notch2, Tacr1, Adh1c, Serpina10, Mtarc1, Lamp2, Asgr1, Abcb11, Popdc2, Nit2,
HSD3B, Fabp7, Hspa5, Aif1, Vkorc1, Asgr2, Cdo1, Pck1, Stac3, Perp, Prodh1, Rps20, Apoe, Selenof, C1qa, Gne, Atp5mc3, Son, Tspan12, Pkdcc, Cp, Pts, Glul, Ephx2, Sult1a1,
Tgoln2, Rarres2, Ibsp, Acly, Serpind1, C4bpa, Ddc, Alb, Fcgrt, Bri3, Rab38, Plg, Pbld1, Serping1, Tyrobp, Klkb1, Ahcy, Prkd3, Sc5d, Zfand6, Fads2, Itih4, Tm4sf4, Nptxr, Glod5,
RGD1565157, LOC120101643, Arhgef19, Macrod1, Slc27a2, Gldc, Lrp1, Gamt, Spp2, Sub1, Zfp36l1, Ndufs7, Cd74, Mgst1, Ndufb11, Acsl1, Atp5mf, Echs1, Fmo5, Cyp2e1, Cyp2a2, Acss2, Rnase4, Lipc, Maob,
Srd5a1, C1s, As3mt, C4bpb, Dgat2, Myh9, Rpl6, SULT1C1, Amfr, Lypla2, Furin, Dio1, Ccdc126, Msmo1, Rnf128, Aldh3a2, Pon1, Pnp, Rpl32, Hsd17b10, Mgat4b, Tbca, Cela1, Rida, Tnfrsf9,
Abcc6, Ang, Serpina3c, Ccs, Adhfe1, Apcs, Cxxc5, Apoa2, Pah, Cyp7a1, Crot, Retsat, Ei24, Fbp1, Yipf1, Slc37a4, Cyp4f6, Ppp1r3c, Alad, Ctsh, Map2k5, Carhsp1, Tmbim6, Manf, Vegfa,
Pdia5, Apoa5, C1qc, Gckr, Sec23b, Stat2, Isca2, Kynu, Fth1, Fcna, Gbe1, Kmo, Cdh1, Wfdc2, Adtrp, Rab29, Upb1, Fasn, Mpnd, Tmem176a, Acadm, Nsdhl, Dpyd, Comt, Mpc1,
Stap2, Selenop, Prdx4, Nipsnap3a, Serpina3n, Gc, Khk, Hao2, Tmem50a, Acp2, Abca8a, Etfb, Cxcl12, Slco2b1, Fahd2a, Slc10a1, Slc19a2, Uqcrh, Ndufb8, Smpd1, Rpl10, Sds, Ca3, Hsbp1, Sparc,
Hp, Egfr, Mterf4, Cd302, Hmga2, Gk, Pigr, Nr1h4, Ebp, Fabp1, Gusb, Cox7b, Pyroxd2, Fads1, C2, Mtarc2, Acads, Cdc50a, Slc22a7, Cideb, C1qb, Aldh6a1, Csrp1, Nedd8, Hacl1,
Ankrd13c, Rnls, Aadat, Rps8, Eci3, Copz1, Wbp1l, Hrg, Rps17, Pemt, Serpina3m, Spcs3, Clpx, Pfkfb1, Baat, Vtn, Pxmp2, Nt5e, Tsc22d1, Mbl1, Gnmt, Urod, Apoa1, Rnf130, Cpb2
